# VX-970

Organism: Homo sapiens
Source: PTMsigDB
Category: sites that change under a drug in P100 assays

Proteins with sites that go up (82):
- AJUBA (ajuba LIM protein): S263 up
- AKAP12 (A-kinase anchoring protein 12): S612 up
- ALS2 (alsin Rho guanine nucleotide exchange factor ALS2): S1335 up
- ANLN (anillin, actin binding protein): S323 up
- ARFIP1 (ARF interacting protein 1): S132 up
- ARHGAP35 (Rho GTPase activating protein 35): S1179 up
- ARHGEF16 (Rho guanine nucleotide exchange factor 16): S191 up
- ARID5B (AT-rich interaction domain 5B): S1002 up
- ATF2 (activating transcription factor 2): S90 up
- BAG3 (BAG cochaperone 3): S279 up
- C9orf78 (chromosome 9 open reading frame 78): T253 up
- CAD (carbamoyl-phosphate synthetase 2, aspartate transcarbamylase, and dihydroorotase): S1406 up
- CAMSAP1 (calmodulin regulated spectrin associated protein 1): S862 up
- CDK14 (cyclin dependent kinase 14): S95 up
- CDK17 (cyclin dependent kinase 17): S180 up
- CFL2 (cofilin 2): S3 up
- CNOT12 (CCR4-NOT transcription complex subunit 12): S494 up; S672 up
- CTR9 (CTR9 component of Paf1/RNA polymerase II complex): S970 up
- CTTN (cortactin): S150 up
- DCAF1 (DDB1 and CUL4 associated factor 1): S197 up
- DOCK7 (dedicator of cytokinesis 7): S1383 up
- DPYSL2 (dihydropyrimidinase like 2): T509 up
- EIF4ENIF1 (eukaryotic translation initiation factor 4E nuclear import factor 1): S587 up
- EIF4G1 (eukaryotic translation initiation factor 4 gamma 1): S1145 up; S1185 up
- ERBIN (erbb2 interacting protein): S1179 up
- ETV5 (ETS variant transcription factor 5): S94 up
- EXOC4 (exocyst complex component 4): T237 up
- FUNDC2 (FUN14 domain containing 2): S151 up
- GEMIN7 (gem nuclear organelle associated protein 7): T3 up
- GLI2 (GLI family zinc finger 2): S941 up
- HDAC7 (histone deacetylase 7): S181 up
- HMCES (5-hydroxymethylcytosine binding, ES cell specific): S295 up
- IBTK (inhibitor of Bruton tyrosine kinase): S1045 up
- IGF2R (insulin like growth factor 2 receptor): S2409 up
- ITGB4 (integrin subunit beta 4): S1474 up
- KLF2 (KLF transcription factor 2): S248 up; T244 up
- LATS1 (large tumor suppressor kinase 1): S613 up
- LIMA1 (LIM domain and actin binding 1): S604 up
- LMNA (lamin A/C): T3 up
- MAP1B (microtubule associated protein 1B): S1265 up; T1949 up
- MARK3 (microtubule affinity regulating kinase 3): S419 up
- MCM2 (minichromosome maintenance complex component 2): S13 up
- MISP (mitotic spindle positioning): S394 up
- MLLT1 (MLLT1 super elongation complex subunit): S475 up
- MPRIP (myosin phosphatase Rho interacting protein): T542 up; S269 up
- MTFR1 (mitochondrial fission regulator 1): S119 up
- MYO9B (myosin IXB): T1346 up
- NOLC1 (nucleolar and coiled-body phosphoprotein 1): S698 up
- NUCLEOLIN (nucleolin multifunctional protein): S67 up
- NUP107 (nucleoporin 107): S86 up
- NUP214 (nucleoporin 214): S1023 up
- NUP93 (nucleoporin 93): T766 up
- PCNT (pericentrin): S1653 up
- PFKFB2 (6-phosphofructo-2-kinase/fructose-2,6-biphosphatase 2): S483 up
- PHLDB1 (pleckstrin homology like domain family B member 1): S461 up
- PLEKHA5 (pleckstrin homology domain containing A5): S855 up
- POLA1 (DNA polymerase alpha 1, catalytic subunit): S186 up
- PPP1R3D (protein phosphatase 1 regulatory subunit 3D): S74 up
- PRKCA (protein kinase C alpha): S226 up
- PRP4K (pre-mRNA processing factor kinase PRP4K): Y849 up
- RICTOR (RPTOR independent companion of MTOR complex 2): S1302 up
- RPLP1 (ribosomal protein lateral stalk subunit P1): S104 up
- RSL1D1 (ribosomal L1 domain containing 1): S427 up; S361 up
- SEC22B (SEC22 homolog B, vesicle trafficking protein): S137 up
- SIK2 (salt inducible kinase 2): T484 up
- SLBP (stem-loop histone mRNA binding protein): T171 up
- SLC12A2 (solute carrier family 12 member 2): S994 up
- SMARCA5 (SNF2 related chromatin remodeling ATPase 5): S116 up
- SMG7 (SMG7 nonsense mediated mRNA decay factor): S781 up
- SPHK2 (sphingosine kinase 2): S387 up
- SRRM1 (serine and arginine repetitive matrix 1): S638 up
- SRRM2 (serine/arginine repetitive matrix 2): S1179 up
- SUFU (SUFU negative regulator of hedgehog signaling): S481 up
- SUGP1 (SURP and G-patch domain containing 1): S485 up
- TASOR (transcription activation suppressor): T921 up
- TFPT (TCF3 fusion partner): S249 up
- TOP2A (DNA topoisomerase II alpha): S4 up
- TRIO (trio Rho guanine nucleotide exchange factor): S2631 up
- TRIP6 (thyroid hormone receptor interactor 6): S92 up
- WNK1 (WNK lysine deficient protein kinase 1): S2270 up
- YTHDC1 (YTH N6-methyladenosine RNA binding protein C1): S424 up
- ZNF740 (zinc finger protein 740): S44 up

Proteins with sites that go down (77):
- RRP1B (ribosomal RNA processing 1B): S736 down
- PPP1R12A (protein phosphatase 1 regulatory subunit 12A): S507 down
- PALLD (palladin, cytoskeletal associated protein): S893 down
- OBI1 (ORC ubiquitin ligase 1): S210 down
- YWHAE (tyrosine 3-monooxygenase/tryptophan 5-monooxygenase activation protein epsilon): S210 down
- RRP15 (ribosomal RNA processing 15 homolog): T19 down
- LIMCH1 (LIM and calponin homology domains 1): S231 down
- TRIM33 (tripartite motif containing 33): S1119 down
- MARCKS (myristoylated alanine rich protein kinase C substrate): S167 down
- STMN1 (stathmin 1): S25 down
- CDC42EP4 (CDC42 effector protein 4): S174 down
- TLN1 (talin 1): S425 down
- TPD52 (tumor protein D52): S176 down
- PTPDC1 (protein tyrosine phosphatase domain containing 1): S438 down
- ABCF1 (ATP binding cassette subfamily F member 1): S166 down
- CDK1 (cyclin dependent kinase 1): Y15 down
- NUP160 (nucleoporin 160): S1157 down
- NCAM1 (neural cell adhesion molecule 1): S784 down
- EPB41L2 (erythrocyte membrane protein band 4.1 like 2): S598 down
- SPICE1 (spindle and centriole associated protein 1): S764 down
- HNRNPM (heterogeneous nuclear ribonucleoprotein M): S575 down
- TBKBP1 (TBK1 binding protein 1): S335 down
- WBP11 (WW domain binding protein 11): S181 down
- CFL1 (cofilin 1): S3 down
- REXO4 (RNA exonuclease 4): S15 down
- NHSL1 (NHS like 1): S1089 down
- ARHGAP5 (Rho GTPase activating protein 5): S968 down
- APBA2 (amyloid beta precursor protein binding family A member 2): S480 down
- PHLDB2 (pleckstrin homology like domain family B member 2): S212 down; S242 down
- ZNF185 (zinc finger protein 185 with LIM domain): S465 down
- PCBP1 (poly(rC) binding protein 1): S264 down
- SRSF11 (serine and arginine rich splicing factor 11): S449 down
- RPS21 (ribosomal protein S21): S65 down
- MKI67 (marker of proliferation Ki-67): S357 down
- MCRIP1 (MAPK regulated corepressor interacting protein 1): S21 down
- TNS3 (tensin 3): T632 down
- MYC (MYC proto-oncogene, bHLH transcription factor): S62 down
- ZC3H13 (zinc finger CCCH-type containing 13): S1208 down
- PUM1 (pumilio RNA binding family member 1): S209 down
- MATR3 (matrin 3): S188 down
- PIGK (phosphatidylinositol glycan anchor biosynthesis class K): S142 down
- GAB1 (GRB2 associated binding protein 1): S551 down
- PDAP1 (PDGFA associated protein 1): S176 down
- SPECC1L (sperm antigen with calponin homology and coiled-coil domains 1 like): S868 down
- FOXK1 (forkhead box K1): S445 down
- KSR1 (kinase suppressor of ras 1): S331 down
- PRMT2IP (PRMT2 interacting protein): S586 down
- JUND (JunD proto-oncogene, AP-1 transcription factor subunit): S100 down
- MAST2 (microtubule associated serine/threonine kinase 2): S1407 down; S92 down
- CPSF6 (cleavage and polyadenylation specific factor 6): S258 down
- BRAF (B-Raf proto-oncogene, serine/threonine kinase): S151 down
- PLEC (plectin): S4382 down
- PATL1 (PAT1 homolog 1, processing body mRNA decay factor): S184 down
- MAP2K2 (mitogen-activated protein kinase kinase 2): S226 down
- PANK2 (pantothenate kinase 2): S169 down
- TPR (translocated promoter region, nuclear basket protein): S2155 down
- GIGYF1 (GRB10 interacting GYF protein 1): S862 down
- NCOA7 (nuclear receptor coactivator 7): S89 down
- PDS5B (PDS5 cohesin associated factor B): S1257 down
- ARHGEF28 (Rho guanine nucleotide exchange factor 28): S758 down
- PA2G4 (proliferation-associated 2G4): S2 down
- LDB1 (LIM domain binding 1): S302 down
- PTDSS1 (phosphatidylserine synthase 1): S417 down
- SPTBN1 (spectrin beta, non-erythrocytic 1): T2187 down
- SMARCAL1 (SNF2 related chromatin remodeling annealing helicase 1): S112 down
- SEPTIN7 (septin 7): T426 down
- CTNND1 (catenin delta 1): S320 down
- SIPA1L2 (signal induced proliferation associated 1 like 2): S1461 down
- SETX (senataxin): S1366 down
- REPS1 (RALBP1 associated Eps domain containing 1): S143 down
- PALM2AKAP2 (PALM2 and AKAP2 fusion): S748 down
- ULK1 (unc-51 like autophagy activating kinase 1): S605 down
- ZNF622 (zinc finger protein 622): S143 down
- JUN (Jun proto-oncogene, AP-1 transcription factor subunit): S63 down; S73 down
- PIK3C2A (phosphatidylinositol-4-phosphate 3-kinase catalytic subunit type 2 alpha): S259 down
- RAI14 (retinoic acid induced 14): T249 down; T249 down
- MACF1 (microtubule actin crosslinking factor 1): S1376 down

Proteins with sites that go both ways (2):
- SPATS2L (spermatogenesis associated serine rich 2 like): S159 up; S135 down
- AHNAK (AHNAK nucleoprotein): S135 down; S2397 down; T5184 up; S5752 up
